Oxfendazole-1500 mg/kg in CMC-Rat-Liver-1d
Rattus norvegicus, Enrichr library DrugMatrix

Set type: genes differentially expressed in rat or human cells and tissues after a compound
Resource: https://ntp.niehs.nih.gov/drugmatrix/

Up-regulated or higher (299):
Abat Abcb11 Abcb6 Abcc2 Abtb1 Acadm Acly Acox2 Acsm2 Adh4 Adhfe1 Adora3 Adprs Adra2b Ahcy Ak2 Ak3 Akap4 Akr1c14 Akr7a3 Alas1 Amacr Anapc2 Ang Aox1
Apoa2 Asgr1 Asgr2 Tat Atp5f1c Atp5mc1 Atp5mf Atp5po Azgp1 Baat Babam2 Banf1 Bola3 Bri3 Bsg C1s Cavin3 Ccs Cdo1 Cela1 Ces1c Ces1e Cfi Cldn3 Cltc
Cmpk1 Comt Comtd1 Cops4 Cox7b Cpn1 Cpq Cpt1a Cpt2 Creg1 Csad Cth Ctsc Cyb5a Cyp1a1 Cyp1a2 Cyp2a2 Cyp2c11 Cyp2c6 Cyp2e1 Cyp3a18 Cyp3a23-3a1 Cyp4f6 Cyp51 Cyp7a1
Dazap1 Ddx27 Decr1 Dmgdh Dnajc3 Dpyd Dstn Dusp2 Ebp Eci3 Eif4a1 Eif4e2 Emc3 Enpp2 Ephx1 Ephx2 Etfb Fabp1 Fads1 Fads2 Fahd1 Fahd2a Fbp1 Fgb Fmo1
Fmo3 Fmo5 Fth1 Gamt Gch1 Gclm Gemin6 Gjb1 Glod5 Gnai3 Gspt1 Gsta2 Gstm1 Gsta3 Gstt3 Hacl1 Hadhb Hao2 Herpud1 Higd2a Hmga2 Hmgb1 Hmgcr Hmgcs1 Hoga1 Hp
Hpn Hprt1 Hrg Hsd17b10 Hsd17b12 Hsd17b2 HSD3B Hsd3b7 Hspa8 Iah1 Icam1 Idi1 Il6r Inmt Itih4 Jade1 Kdelr1 Klf15 Klkb1 Lactb2 Lamp1 Larp4b LOC679725 Lrpprc Map2k5
Masp2 Mbl1 Me1 Mfsd2a Mif Minpp1 Mpc1 Mrpl11 Mrps23 Mrps28 Msmo1 Mtarc1 Mtor Mtss1 Myadm Ndfip1 Ndufs2 Nedd4l Nit2 Nlgn2 Nme1 Nop10 Npm1 Nqo1 Nr0b2
Nr1d2 Nr1i2 Nsdhl Nudt4 Orm1 Oxa1l Pabir1 Pah Pbld1 Pcca Pck1 Pcsk7 Pdk1 Pecr Pef1 Perp Pfkfb1 Pgrmc1 Phb2 Pigr Pkdcc Pld2 Plg Pnpla2 Pold4
Polg2 Pon2 Popdc2 Ppcs Ppm1a Ppp1cb Ppp4r3a Prdx1 Proc Prph Psmb2 Psmb3 Psmb4 Psmb7 Psmc1 Psmc5 Psmd3 Psmd4 Psmd5 Psme1 Psme4 Ptpn21 Pts Pxmp4 Pyroxd2
Rab5if Rad23b Ran Rbbp7 Rcl1 Retreg1 Rexo2 RGD1565157 Rida Rmnd5a Rnase4 Rnf130 Rnf139 Rpl10 Rps11 Rps15 Rps19 Rpsa Samm50 Sar1b Sars1 Sc5d Scarb1 Sdhb Sds
Sec22b Selenbp1 Sephs2 Septin2 Serp1 Serpina3c Serpina3m Serpina3n Slc22a1 Slc25a3 Slc27a2 Slc2a2 Slc37a4 Slc38a3 Slc39a4 Slc3a2 Smad5 Smim14 Snrnp200 Sod1 Spag9 Sqor Srsf5 Stard10 Stbd1
Tardbp Tars1 Timm13 Timm23 Tm4sf4 Tm9sf2 Tmed2 Tmem134 Tmem14c Tmem205 Tpsb2 Trir Tsku Tst Tubb4b Ugp2 UGT1A6 Ugt2b15 Usp2 Vdac2 Vmp1 Vtn Zfp354a

Down-regulated or lower (301):
Aadac, Abca8a, Abcc6, Abhd6, Acaa2, Acadl, Acadvl, Acsl1, Acsl3, Acsl4, Adh1c, Adipor2, Aif1, Alcam, Aldh3a2, Amfr, Amigo3, Ankrd13c, Apcs, Apoa1, Apoc1, Apoe, Arhgef19, As3mt, Aspg,
Atp13a1, Atp2b1, Atp5mc3, Atp6ap2, Avpr1a, Bckdhb, Bkgd, Bmal1, Btf3, Bud31, C13h1orf115, C1qa, C1qb, C1qc, C2, C4bpa, C9, Ca3, Carhsp1, Ccdc126, Ccdc80, Ccl6, Cd302, Cd74, Cdc50a,
Cdh1, Cdh17, Chka, Churc1, Cib1, Cisd1, Cisd3, Clec4f, Clns1a, Clp1, Clpx, Clu, Cnot8, Cops2, Cops9, Copz1, Cp, Cpb2, Creld2, Crym, Csrp1, Cxcl12, Cxxc5, Cyp2c22, Cyp2f4,
Dab2ip, Ddc, Ddx6, Degs1, Depp1, Diaph1, Dlc1, Dnajc15, Dnajc9, Dnase1l3, Dnpep, Dram2, Dusp3, Echdc2, Echs1, Egfr, Ei24, Eif2s2, Ethe1, F10, Fasn, Fbxo9, Fcgrt, Fcna, Fetub,
Fgfr2, Ftcd, Furin, G0s2, G6pc1, Gabarap, Gbe1, Gc, Gckr, Gclc, Gda, Gk, Gldc, Gls2, Glul, Glyatl2, Gnmt, Grhpr, Gucy1b2, Guk1, Hadh, Havcr1, Hnrnpk, Hnrnpm, Hsbp1,
Hspa5, Hspe1, Ibsp, Immt, Insig2, Ip6k1, Irf2bpl, Itih3, Itpa, Kank1, Kctd6, Pnp, Kmo, Ldha, Ldhal1, Lgals3bp, Lgalsl, Lman1, LOC100125365, LOC100910973, LOC120101643, LOC498277, LOC685548, Lrpap1, Ly86,
Lyve1, Macrod1, Maob, Map4k3, Mgmt, Mgst1, Mogs, Mrfap1, Mrpl15, Mrpl16, Mrps24, Mrps35, Mrps7, Msl2, Mst1, Napa, Ndufa5, Ndufb10, Ndufb5, Ndufb8, Ndufv2, Nfe2l2, Nfib, Nipsnap1, Nme2,
Nnt, Notch2, Nr1h4, Nrep, Nubp1, Oas1k, Osgin1, Otc, Pacc1, Parp16, Pemt, Pfdn5, Pgk1, Pitpnb, Pkig, Pklr, Plac8, Pmpca, Pnrc1, Pon1, Ppa1, Ppdpf, Ppp1r3c, Prdx4, Prodh2,
Prpsap2, Psma4, Psma5, Psma6, Psmg1, Pttg1ip, Pxmp2, Rab11a, Rab38, Rarres2, Rbbp6, Rbis, Rbp1, Rbpms2, RGD1561181, Rnf128, Rnls, Rpl10a, Rpl23, Rpl32, Rpl35a, Rpl39, Rpl6, Rps17, Rps20,
Rps3a, Rps6, Rps8, RT1-Da, S100a16, Secisbp2l, Selenof, Selenoh, Selenop, Selenow, Serbp1, Serpina10, Serping1, Sert1, Slc25a25, Slc25a30, Slc34a2, Slc40a1, Slco2b1, Smpd1, Snw1, Sparc, Spp2, Srd5a1, Ssx2ip,
St3gal6, Stac3, Stap2, Sts, Stt3b, Sub1, Suclg1, Sult1a1, SULT1C1, Sult1e1, Sult2a1, Sumo3, Tagln2, Tbca, Tcp1, Tent2, Timm10, Tmed7, Tmed9, Tmem150a, Tmem176a, Tmem256, Tmpo, Tprg1l, Tpt1,
Tram1, Tsc22d1, Ttc13, Txn1, Txnip, Tyrobp, Ube2b, Ubl3, Urah, Urod, Use1, Usp18, Vegfa, Washc3, Wbp1l, Wdfy1, Wdr83os, Wfdc2, Xpo7, Xylb, Ybx3, Yipf1, Yrdc, Zfand6, Zfp36l1,
Znrf1
